# BRD-K12787259_CX-5461_HCC515_24_h_3.33_um

Organism: Homo sapiens
Source: Harmonizome dataset LINCS L1000 CMAP Signatures of Differentially Expressed Genes for Small Molecules
Set type: small molecule perturbation
Association: gene-small molecule associations by differential expression of gene following small molecule perturbation
Measurement: gene expression by L1000 assay

Increased expression (36):
1060P11.3 ABAT ANK3 ARHGAP29 ATF5 CCND1 CDH1 CDKN1C COCH CRIP1 DACH1 DSP EPCAM FKBP5 GPER1 GPX7 IFI27 IFI6 ITPR3 LIMS1 LSM5 MAFB MFAP5 MKNK2 PAN2
PAX8 PCP4 SLC26A2 SLC38A1 SOX11 TMEM176B TUBB2B TXNDC9 TXNIP UGT2B28 VNN1

Decreased expression (35):
- ACTG2 (actin gamma 2, smooth muscle)
- ALDH3A1 (aldehyde dehydrogenase 3 family member A1)
- ASNS (asparagine synthetase (glutamine-hydrolyzing))
- BCAP31 (B cell receptor associated protein 31)
- CCND2 (cyclin D2)
- COPS7A (COP9 signalosome subunit 7A)
- CPA3 (carboxypeptidase A3)
- CRABP2 (cellular retinoic acid binding protein 2)
- CXCL5 (C-X-C motif chemokine ligand 5)
- FABP5 (fatty acid binding protein 5)
- FKBP1A (FKBP prolyl isomerase 1A)
- FOXF1 (forkhead box F1)
- GALNT3 (polypeptide N-acetylgalactosaminyltransferase 3)
- GLUL (glutamate-ammonia ligase)
- HHEX (hematopoietically expressed homeobox)
- LMO4 (LIM domain only 4)
- PDE4B (phosphodiesterase 4B)
- PLK2 (polo like kinase 2)
- PMP22 (peripheral myelin protein 22)
- PTPRE (protein tyrosine phosphatase receptor type E)
- RBPMS (RNA binding protein, mRNA processing factor)
- RNASE1 (ribonuclease A family member 1, pancreatic)
- RPS4Y1 (ribosomal protein S4 Y-linked 1)
- SEZ6L2 (seizure related 6 homolog like 2)
- SFRP1 (secreted frizzled related protein 1)
- SIK1 (salt inducible kinase 1)
- SLC24A3 (solute carrier family 24 member 3)
- SLC2A3 (solute carrier family 2 member 3)
- SLC39A14 (solute carrier family 39 member 14)
- TGFB1 (transforming growth factor beta 1)
- TPM4 (tropomyosin 4)
- TPSAB1 (tryptase alpha/beta 1)
- TPSB2 (tryptase beta 2)
- TRIB2 (tribbles pseudokinase 2)
- YBX3 (Y-box binding protein 3)
